Organism: Mus musculus
Source: Enrichr library Gene Perturbations from GEO
Set type: genes differentially expressed after knockdown, knockout, mutation or overexpression of the named gene
Resource: http://www.ncbi.nlm.nih.gov/geo/

Up-regulated or higher (246):
A2m, Acadm, Adcy1, Agtpbp1, Ahr, Akr1a1, Alad, Aldoa, Aldoc, Amph, Antxr2, Aplp1, Apoe, Arl6, Arl6ip1, Armh4, Atp1a1, Atp1b2, Atp1b3, Atp5f1b, Atp5f1e, Atp5me, Atp5mj, Atp5mk, Atp5pf,
AY036118, B2m, Basp1, BC027072, Btc, C4b, Ccdc126, Cct5, Cdhr1, Cebpd, Clcn3, Clu, Cnbp, Cops9, Cox4i1, Cox5b, Cox6a1, Cox6b1, Cox6c, Cox7a2, Cpe, Crb1, Cryaa, Cryab, Cryba1,
Cryba2, Crybb2, Crygs, Crym, Ctsf, Ctss, Dbi, Dct, Dctn6, Dynlt1a, Edn2, Eef1a1, Efhd2, Egr1, Eif1, Elob, Eno1b, Ero1a, Fabp12, Fau, Gapdh, Gars1, Gas5, Gdpd3, Glb1l3,
Glo1, Gm10221, Gm10268, Gm10335, Gm13430, Gm16374, Gm16409, GM3601, Gm4076, Gm6788, Gm8225, Gnat2, Gnb1, Gnb3, Gngt1, Gpi1, H2-L, H2ac18, H2bc13, H2bc4, H3f5, Hba-a1, Hbb-b1, Hif1a, Hint1,
Hk2, Hmgn1, Hmgn2-ps1, Hsp90aa1, Hspa8, Hspb6, Htra1, Ifitm3, Ints6, Bri3, Klhl29, Krt18, Lamtor5, Laptm4b, Lgalsl, LOC100044627, LOC100503721, LOC630855, Lonrf1, Lrrc2, Map2, Gckr, Mcf2l, Mdh2, Mest,
Mlf1, Mt1, Mt2, Mtcl1, Ndfip1, Ndufa1, Ndufa13, Ndufa2, Ndufb11, Ndufb3, Ndufc1, Ndufv1, Ndufv3, Neurod1, Nme2, Nupr1, Oaz1, Onecut2, Opn1mw, Pacsin2, Pam, Pbxip1, Pcbp2, Pcdhb9, Pcolce,
Pde6c, Pde6h, Pdpn, Pik3cd, Pisd-ps1, Plekhb1, Pnp, Prdx2, Prom1, Prph2, Psma2, Ptma, Rbbp7, Rbp3, Rcvrn, Rnase4, Rnf207, Rp1, Rpl13a, Rpl14, Rpl17-ps10, Rpl17-ps9, Rpl19, Rpl21, Rpl22,
Rpl23, Rpl23a, Rpl24, Rpl26, Rpl27, Rpl27a, Rpl3, Rpl31-ps12, Rpl31-ps17, Rpl32, Rpl34, Rpl35, Rpl35a, Rpl36, Rpl36al, Rpl36a, Rpl37a, Rpl37rt, Rpl38, Rpl39, Rpl41, Rpl9, Rplp1, Rplp2, Rps11, Rps15a,
Rps16-ps2, Rps17, Rps18-ps6, Rps19, Rps20, Rps21, Rps23, Rps24, Rps25, Rps26, Rps27a, Rps27rt, Rps28, Rps29, Rps6-ps4, Rps8, Rraga, Rtbdn, Rwdd4a, S100a16, Saraf, Sec22c, Sec61g, Selenop, Serpina3n,
Serping1, Slc2a1, Sncb, Snhg8, Ssu72, Tbc1d10b, Me1, Tcp1, Tma7, Tmbim6, Tmem176b, Tmem181b-ps, Tmsb4x, Tpi1, Tspan3, Tuba1a, Uqcrb, Uqcrh, Vdac3, Wdr47

Down-regulated or lower (354):
Pink1, Pcmtd2, Pcbd1, AW549877, Srsf5, Hsd17b12, Rab5c, Pdcd4, Malat1, Ndrg4, Plcxd2, 2610002J23Rik, Gabrr1, Cngb1, Gabrr2, Hsp90ab1, Cyc1, Trnp1, Lrp11, Sgk1, Bex2, Dusp4, Calr, Hipk3, Psap,
Gpx4, Pdhb, Zfp445, Eef1e1, Fam169a, Ap4s1, Rho, Rpl5, Stk25, Dpysl2, Nars1, Icmt, Vsx2, Arl6ip5, Samd11, Hnrnpc, Rplp0, Psmb7, Pabpc1, Cnga1, H2az1, Maged1, Cox7a2l, Gnas, Rrh,
Rab6a, Pttg1, Atp1b1, Agpat3, Atp6v0b, Nrl, Rpa1, Kcnb1, Unc13b, Scoc, Ddx3x, Slc25a4, Pde6a, Erdr1x, Tkt, B230337E12Rik, Snurf, Canx, Eif1b, Pank4, Xiap, Alpl, Appl2, Gm4792, Calb2,
Rnf181, Rmdn3, Qdpr, Zbtb18, A930036K24Rik, Gabarapl2, Clptm1l, Rpe65, Rexo2, Mpc1, Mgarp, Tlcd5, Calb1, Rpl4, Psmc3, Tfap2b, Nkiras1, Pkm, Guca1b, Tlcd3b, Septin5, BC031181, Mpp4, Ca2, Ybx3,
Cstf2t, Rgs9bp, Atp6v1a, Sebox, Ccdc90b, Map1b, 2410004B18Rik, Pfn2, A830039N20Rik, Atp11b, Sparcl1, Rorb, Aggf1, Pomp, Rlbp1, Golga7, Cbx4, Tnfaip3, Bex3, Vps28, Gkap1, Vdac2, Dctn3, Cabp5, Spop,
Slc24a1, Selenok, Ttc3, Grk1, Erh, Arf1, Lrit1, Eml3, Minar2, Ghitm, Nefm, Glud1, Pcp4, Dkk3, Faim, Cdkn1b, Kcnj14, Rps3a1, Septin7, Ppia, Tac2, Slc24a3, Gm10709, Ap3s1, Prkca,
Rpl6, Nxnl2, Eif4a1, Tspyl4, Mir124-2hg, Glyr1, Pde6b, Ckb, Slc12a5, Osbp2, Mrfap1, Itm2c, Smarca4, Rps5, Arl3, Kcna5, Chst1, Gng3, Bsg, Mef2c, Rnf11, Paip2, Aipl1, Ppa1, Slc25a33,
Trrap, Naa20, Zranb2, Calm1, Rtn1, Hnrnph1, Myl6, Pebp1, Slc16a6, Gm5526, Kpna2, Cacna2d3, Necap1, Sgtb, B3galnt1, Csde1, Tmem50b, BC094435, Ttr, Rab5if, Bicdl1, Chsy1, Tpt1, Aplp2, Bccip,
GM19558, Psmd6, Isl1, Ubc, Dner, Zbtb35, Aamp, Rpl7a, Eid1, Rbm7, Tuba1b, Rs1, Ppp1cc, H1f2, Rtn4, Stk35, Ank, Sphkap, Pcp2, Eno2, Pcbp3, Psma4, Rgr, Pdzph1, Pip4p1,
Rabgef1, Rpl7, Eef1a2, Ywhah, Nap1l5, Srp54a, Cplx3, Acadvl, Ptges3, Pgk1, Ccdc24, Pabpn1, Nxnl1, Bmerb1, Cmas, Iscu, Rbp1, Cops8, Macroh2a1, Rad21, Rpl12, Ptgds, Atp6v1c1, Aurkaip1, Prcd,
Lin7a, Gad1, Glul, Actg1, Gnat1, Nr2e3, Ldhb, Guca1a, Unc119, 2510009E07Rik, Eef2, Ccdc142, Kifap3, Cdc34, Fth1, Tceal9, Ywhag, Sumo2, Higd2a, Rpl11, Smim10l1, Bnip3, Gnb5, Mien1, Anp32a,
Ube2d3, Ywhaq, Pcnp, Dusp1, Slc38a1, Atp5mc3, Sag, Fam168b, Vps35, Psmd8, Tmem170b, Rheb, Dhx15, Pdc, Septin4, Dnm1, Nefh, Tubb4a, Ppp1ca, Rpl8, Cabp4, Rtn3, Ei24, Swi5, Stmn2,
Ebpl, RAB1, Cfap36, Rack1, Rps15, Slc4a7, Tulp1, Rabac1, Serinc1, Gpm6a, Ufc1, Reep6, Vti1b, Actr3, Chtop, Stmn3, Cirbp, Hsp90b1, Eif4a2, Slc6a6, Diras2, Celf4, Bhlhe22, Gstp1, Cadm1,
Ube2e1, Rimkla, Nptn, Cadps, H3f3b, Magee1, Rom1, Ier3, Pdcl, Gprasp1, Uckl1, Chchd2, Gstm5, Fmc1, Rab3a, Rdh12, Scg2, Ndrg3, Ip6k2, Zfp593os, Ddx17, Xist, Isca2, Mir124a-1hg, Pde6g,
Psma7, Cdr2, Igip, Rpgrip1

Set: Onecut2 KO mouse GSE57918 sample 2797
Study: GSE57918
